Gene list: Dichlorvos-17 mg/kg in Water-Rat-Heart-1d
Species: Rattus norvegicus
Database: Enrichr library DrugMatrix
Set type: genes differentially expressed in rat or human cells and tissues after a compound
Resource: https://ntp.niehs.nih.gov/drugmatrix/

Up-regulated or higher (287):
Acadl Acta1 Adora3 Auh Alas1 Alas2 Alb Aldh6a1 Amfr Ankrd10 Anp32e Aoc3 Ap2m1 Apoa2 Apoc1 Arhgap21 Arid2 Arl2bp Arl8b Asb8 Asic3 Atp5f1c Atp5mc3 Atp6v0b Atp6v1a
Baat Bag3 Banf1 Bnip3l Bola1 Bpgm Btbd10 C1qbp C7h8orf82 Camk2g Carhsp1 Casq1 Cavin3 Ccdc141 Cd74 Cdipt Cdv3l1 Churc1 Ciapin1 Cipc Cisd1 Clp1 Coa5 Col6a3 Cops4
Cops9 Coq7 Cox14 Cox17 Cox5a Cox6a2 Cpne3 Cpt1b Cryab Csde1 Ctnnal1 Dab2ip Ddx6 Dlat Dlc1 Dmac2 Dnajc15 Doc2g Dusp2 Dync1i2 Dync1li2 Dyrk2 Ece1 Egln1 Ehd4
Eif2b4 Eif3h Fabp1 Fahd2a Fam98a Fbxw5 Fitm1 Flna Fmc1 Fundc1 Furin Galnt2 Gbe1 Gc Gda Glod5 Glul Gnao1 Gnb1 Gpc1 Gpcpd1 Guk1 Habp4 Hbs1l Hccs
Hip1r Hmga2 Hnrnpm Hp Hrc Hrg Hspa8 Id1 Igfbp5 Ikzf5 Immt Inhbe Isg20l1 Itga7 Itgb1bp2 Itm2c Itpa Ivd Jade1 Kcnk3 Kgd4 Klc2 Klf9 Lamtor1 Lamtor2
Laptm4b Ldb3 Lman1 LOC100125365 LOC100910558 LOC690109 Luc7l2 Lypla2 Macrod1 Mat2b Mavs Mcee Mdh1 Med1 Med25 Mfap5 Mfn2 Mgp Mpp1 Mrpl15 Mrpl16 Mrpl18 Mrpl28 Mrpl43 Mrpl45
Mrps30 Mrps7 Msl2 Msl3 Mtarc2 Myadm Nap1l4 Naxe Ndufa10l1 Ndufa3 Ndufa5 Ndufaf8 Ndufb11 Ndufb7 Ndufb8 Ndufs2 Ndufs7 Nfib Nme2 Npc2 Optn Otud4 Pacc1 Palm2akap2 Paqr6
Park7 Pccb Pcolce Pecr Pfdn2 Phb2 Pitpnm1 Pkig Pmvk Pofut2 Poglut3 Polr2c Polr2i Popdc2 Ppp1r3c Ppp3ca Prcc Prkar2a Prph Psmb3 Psmc2 Psmd2 Psmd4 Psme1 Ptp4a3
Pts Pxmp2 Qki Rabl6 Rai14 Ramp2 Rbm8a Rbpms Rbpms2 Rnf10 Rpl12 Rpl23 Rpl32 Rpl39 Rps11 Rps15 Rps17 Rps20 Rps3a Rps6 Rps8 Rraga Rsrc2 Rtl8a Rtn1
Scn7a Sdhb Serbp1 Serpina3c Sf3b2 Sh3bgr Slc25a30 Slc25a4 Smap2 Snw1 Son Sparc Spop Sptbn1 Src Stt3b Sub1 Sult1e1 Dst Sumo3 Tacr1 Tcf4 Tcp1 Tgoln2 Thap3
Thoc5 Timm10 Tle5 Tmcc2 Tmed9 Tmem11 Tmem126a Tmem147 Tmem256 Tmem38a Tmem50a Tns1 Tob2 Tpt1 Trak1 Trnt1 Tsc22d4 Tsen34 Txnip Ube2j2 Ube2r2 Ubl3 Uqcc2 Uqcrh Use1
Usp2 Vdac2 Vdac3 Vegfa Wbp1l Wbp2 Wdr1 Wdr13 Xirp1 Xpo7 Ybx3 Zfp36l1

Down-regulated or lower (313):
Abca1, Acadm, Acads, Ackr3, Acot13, Acox1, Acsl1, Acta2, Actn2, Actr10, Ak3, Akr1b1, Akr1c14, Akt1, Akt2, Anapc5, Anxa5, Apoo, Araf, Arf4, Arf5, Atad1, Atp1b1, Atp1b3, Atp5f1a,
Atp5f1d, Atp5mc2, Atp5mf, Atp5pb, Atp5po, Babam2, Bag1, Bckdk, Bola3, Brd2, Bsg, Btbd1, Btf3, C17h6orf62-ps1, Calm3, Camk1, Canx, Casq2, Cav1, Cavin1, Ccdc47, Ccn2, Ccng1, Ccni, Cd36,
Cd48, Cd63, Cdc42, Cdk19, Cep19, Chchd3, Chpt1, Cidea, Ckm, Clic5, Cltc, Clu, Cmpk1, Col4a1, Copa, Copb2, Copg1, Cox15, Cox7a2l, Cox7b, Cox8b, Cpd, Cpt2, Cs, Csrp1,
Csrp3, Ctbp1, Ctsd, Cycs, Dek, Dhrs1, Dnaja2, Dstn, Echs1, Eci3, Egln3, Eif2s2, Emc10, Ets1, Ezr, Fabp4, Fam89b, Fblim1, Fhl1, Fhl2, Fth1, G0s2, Gdi2, Gja1, Gmpr,
Gnat3, Got2, Gpsm1, Grpel1, Gstp1, Gyg1, Gypc, Hacd1, Hadh, Hadhb, Hcfc1r1, Hfe, Hibadh, Higd2a, Hikeshi, Hipk1, Hltf, Hmgn3, Hnrnpa1, Hnrnpf, Hprt1, Hsbp1, Hsf1, Hspa5, Hspb6,
Hspb7, Hspb8, Hspe1, Ibsp, Idh3a, Idh3g, Idi1, Inpp5a, Isca1, Isoc2b, Itgb1, Kmt2b, Lamb2, Lamp1, Lamp2, Ldha, Ldhal1, LOC100910973, LOC120101643, LOC312678, LOC685548, Ltbp4, Lyz2, Maf1, Mccc1,
Micos10, Mlycd, Mmp2, Mpc1, Mrfap1, Mrpl11, Mrpl27, Mrpl9, Mrps18b, Mrps23, Mrps5, Mtmr6, Mybpc3, Myh9, Myl3, Mylk3, Ndfip1, Ndrg4, Ndufb10, Ndufb5, Ndufv2, Nedd4, Nexn, Nipsnap1, Nit2,
Nlgn2, Nnt, Nop53, Npm1, Nudt4, Oxa1l, P4hb, Pabir1, Pacsin2, Pcsk6, Pde4dip, Pdia3, Pdk1, Pdk2, Pdlim3, Pdrg1, Pecam1, Penk, Perp, Pfdn5, Pfkm, Pgam1, Pgk1, Pgm1, Pklr,
Pla2g5, Plekhb2, Pln, Plpp7, Pnpla2, Pnrc2, Pole4, Postn, Ppif, Ppm1b, Ppp1cb, Ppp1cc, Ppp2ca, Ppp2r1b, Prdx1, Prdx2, Psma1, Psmb7, Psmc5, Tep1, Ptgr2, Ptpn11, Rab11b, Rab12, Rab5if,
Rack1, Raly, Ran, Rangrf, Rbm39, Rcan2, Retsat, Rhoa, Rmnd5a, Rnasek, Rnf7, Rpl10, Rpl10a, Rpl29, Rpl6, Rps10, Rps19, Rps5, Rpsa, RT1-Da, Sar1b, Sccpdh, Schip1, Scn1b, Scoc,
Sdcbp, Sdf4, Sec31a, Selenof, Selenop, Selenow, Serpinh1, Slain2, Slc12a7, Slc16a1, Slc25a20, Slc25a3, Slc2a4, Slc35f5, Slc38a2, Slc48a1, Slc4a3, Smad5, Smim7, Smpd1, Snx3, Sod2, Spink8, Srsf11, Srsf5,
Suclg1, Sypl1, Tagln, Tfrc, Timm17a, Timm23, Tjp1, Tmed2, Tmed4, Tmem134, Tmem14c, Tnfsf12, Tnni3, Tnni3k, Tpm1, Tpm4, Tram1, Trim28, Tsc22d1, Tspan12, Tuba1b, Tubb5, Txndc12, Txndc15, Ube2b,
Ubqln1, Ugp2, Uncx, Uqcc1, Uqcrc2, Uso1, Vegfb, Vps29, Yaf2, Ybx1, Ywhah, Zfp330, Zfp91
